Organism: Homo sapiens
Source: Harmonizome dataset GEO Signatures of Differentially Expressed Genes for Viral Infections
Set type: virus perturbation
Association: gene-virus associations by differential expression of gene following viral infection
Measurement: gene expression by microarray

Increased expression (300):
LY75 GPCPD1 UBE2E3 FAM50A PIGQ CNOT9 ZDHHC7 ATP2B4 CORO7 TBC1D1 KLHDC2 RTCA CCDC71L FAM156A HBEGF PIGO BID PTP4A1 WDR1 NACC2 FBXO22 PNO1 MTHFD1L ZNF207 PYGL
ELFN2 COMMD8 LRP12 CHMP1A TGDS CCNYL1 MIMS1 FER1L4 IRS2 F3 MSH2 HCFC2 TOR1B CASTOR3P SLC25A16 NIT2 GABPB1 IDI2 IGLL1 TEPSIN ANKRD23 PHC2 FNDC3B CASP6 NDST2
RAB34 RASAL2 INTS3 FOS TM4SF1 MOV10 ME3 TUBGCP6 WDR11 CDC42EP2 FAM86FP ARVCF PLSCR1 LRIF1 SLIT1 MICALL2 ADAMTS1 ATP5IF1 AP5Z1 PPP1R12B LOC100133920 ARHGAP42 ACADVL NUFIP2 TJP1
NADSYN1 TOP3B CTPS1 DCUN1D3 DDX5 RAPGEF2 OGT MARCKS ZNF558 SUSD1 IRAK4 RNF123 NFIL3 NOP2 OVGP1 PPIA TMX4 SLC25A35 SLC18B1 NRIP1 TSN ENO3 CYB5R2 GPC6 ZBED2
WASH2P LAMA3 PSTK AREG CAPN3 NUP107 DUSP1 ADGRA3 SYT8 TLR2 FBXL5 SNAPC1 THSD1 FARP2 TRPC1 PCDHB9 PCNP RNGTT FEZ2 PLEKHO1 WDR77 ST7-AS1 PRSS1 RWDD4 PPIP5K2
HECTD2 SELPLG YWHAQ FOXA2 PTPN12 CUL9 TRMT1 SESN1 ZNF671 SPATS2L RIGI CTSB DBIL5P2 TMEM187 HINT1 YTHDC1 ANXA5 GATA6 DHRS9 ATP6V1H LOC100507022 SLC3A2 BFAR MPRIP TDG
CLTRN HMGA2 HDAC7 TRIM41 ERRFI1 SGMS2 PLCH2 USP18 AFG3L1P LOC155060 TMEM267 RBM3 PIGT MAMDC4 MARS1 NME1 SEMA3C HPS4 SLC20A1 PDPN FEZ1 LOC100507217 SIK1 GSKIP MAP3K7
B3GALT6 TNFRSF25 ASAP2 GBE1 ABHD3 MT2A ETAA1 CASP10 NXN SRRM2 IRF2BP2 NFRKB RBBP8 RGS2 CLDN15 MILR1 GUK1 KRT23 SFTA1P HNRNPH2 TBC1D25 RWDD3 ADAM12 NRBP2 INSIG2
MANF SUPV3L1 TMEM74B CPAMD8 STING1 MORC3 TMEM45A CTTN MINDY3 RASA2 NEIL1 E2F4 VEGFA TAF1C CTNNA1 TNNI2 CASP4 HES1 GALNT7 SMARCAD1 ZFHX2 PHLDA1 ELAC2 EGR1 ENDOD1
LOC100130705 C1orf198 LUC7L CERS2 NAE1 RAB14 HDGFL3 ANO9 AP1G2 RAC2 VPS33A CHPF2 RAI14 FAM86C1P NEK3 LPCAT2 SNHG11 NXF5 IFITM10 QTMAN CHST7 IFNGR1 KCNC4 RHEBL1 PLD6
PKD1 CDC73 IKBKB SS18L1 HLCS CRY2 PPP2R5B DPH2 JMJD7-PLA2G4B C19orf12 ZMYM2 MED30 NCLN CAMK2N1 SLC25A33 APOL2 RNF19A PARD6B CD59 ITGA1 MAPK8 LRRC59 IL1B DUSP6 FLII
FTSJ1 IMPACT DHRS3 F11R VPS13D NFYA AMT POR ERG GRK3 MIA GSN SOAT1 TBC1D2B EBNA1BP2 LOC729737 TBC1D3F STARD3NL PTOV1 ATAD3B SNHG16 SNORA70 PABPC1L CYB5R1 ARID2

Decreased expression (300):
EIF3F, NUCKS1, SH3BGRL2, PKNOX1, MBOAT1, SLC66A3, PHKB, ZNF554, SEC22B, KIF16B, BCOR, AUTS2, DDI2, ANGEL2, LBX1, UCHL5, MYO5C, MIS18BP1, NUDCD2, RCOR3, ARHGAP12, DGLUCY, TRIM25, TMBIM4, HIBADH,
CEP68, NDUFA5, DECR1, RPL23A, ETV7, SLC41A3, TMEM106C, ANKRD13C, TMEM64, GOLGA4, KBTBD3, ATG5, KLHL21, SEPTIN3, ARL1, PURB, INIP, PTGR3, TBC1D5, CTDNEP1, TXN2, TXNL1, RPS3A, ATP6V1G1, FOLR3,
ABI1, ZBTB34, LOC389831, ATMIN, POLR2D, LAMTOR3, TNS1, PIGP, CCDC25, RPS27, PTPN4, SLC49A4, TRAK2, CEP78, VIPAS39, GLCE, ZBED3, ALDH6A1, HAUS3, CHCHD1, SNX6, MESD, SYNJ2BP, ZNF277, MTRFR,
ZNF197, RNASEH2A, TUG1, AFTPH, KIAA2013, EEF1A1, COX7A2L, SLBP, CHD6, POLE4, KRAS, MYG1, RPLP1, ADIPOR2, KLHL11, ATF7, GATAD1, SIX2, COQ9, AP1G1, SEC61B, ZNF410, COG5, UNC50, AIP,
EPB41, SMARCA2, TMEM126A, HSD17B4, CDKN1B, CLK1, LSM14A, KLHL24, DIPK1B, LPP, MRPL54, CCNK, TMCO4, SHLD2, GRB2, ODR4, PURA, GMCL1, ZBED8L, TOMM20, SLC44A1, PDCL, MKLN1, ITSN1, TMEM183BP,
SNAPC3, MLN, UBXN1, CRNKL1, RPS23, NDUFA9, LOC407835, FOLR1, ZNF573, SLPI, SMC3, OTUD1, EIF3H, APOL3, ANOS1, RRAGD, MFAP1, BAZ2B, MMUT, ZNF30, KCTD21, IGBP1, LSG1, C1orf52, STAMBP,
RGCC, CDH24, TPRG1, ZNF395, MTRES1, CDK12, TMEM101, CHLSN, DLD, RPL18A, ASH2L, ERC1, FBXL3, BTBD7, USP7, DIPK2A, SBNO1, MRPL40, COQ5, ATG3, DDX18, IMMP1L, RPL11, CLINT1, PDHX,
SPTLC3, SNRPD3, MDP1, TSPAN13, CIAO2A, ATP5PB, NDUFC2, HMGB1, COX15, DHX29, PSMG2, PCBP2, DUX4L4, NSF, ELP4, LOC100294145, DFFA, AK1, PARS2, HMGB2, CCZ1, MTARC2, ABL1, TIPRL, RRAGB,
TREX1, KARS1, MEX3B, ZNF398, MPC1, NIPSNAP2, ABHD14B, ZNF416, MAST2, ZNF780A, CHD4, CBX1, COPZ1, SLC31A1, BIVM, CRBN, RAB11FIP5, NAXE, TTC9C, ZNRF1, SLC23A2, MED26, C2CD2, ZDHHC24, ZFP91,
BATF2, EXOSC3, GPRASP2, AKAP13, XBP1, TRIM29, CACNB4, NLK, ASB3, MPLKIP, ZNF766, ALKBH7, SAP130, FNTA, ZNF292, TRIM56, ARL8B, ST7, SPHAR, RESF1, DHRS13, PPARA, ZNF564, CHRAC1, ACSL4,
MRPS28, ADD3, EEF1AKMT3, UBE2J1, DLEU1, INSIG1, SIAH1, ANKRD50, C6orf89, PTDSS1, NDUFA8, CACYBP, STAP2, HBP1, ARFGAP3, ZNF639, KCMF1, NFIA, PNRC2, USP24, AMOT, NEU1, NOA1, TBC1D14, DAXX,
NUP50, SNRPA, ALG14, ZNF35, NAA30, PRSS23, NAP1L2, ABCD3, SLMAP, VPS51, ZNF615, CCDC167, PLEKHM3, USP28, TBC1D8B, EHF, POLR2J3, ZNRF3, NDUFB7, ADH5, MSANTD4, SLC22A2, DBI, CDKN2AIP, RXRA

Set: SARS-dORF6_24Hour_23935999_GSE47962
Study: GSE47962
Link: http://www.ncbi.nlm.nih.gov/geo/query/acc.cgi?acc=GSE47962
